# BRD-K59456551_l-glutamic acid, n-[4-[[(2,4-diamino-6-pteridinyl)methyl]methylamino]benzoyl]- [cas]_A549_24.0_h_10.0_um

Organism: Homo sapiens
Source: Harmonizome dataset LINCS L1000 CMAP Signatures of Differentially Expressed Genes for Small Molecules
Set type: small molecule perturbation
Association: gene-small molecule associations by differential expression of gene following small molecule perturbation
Measurement: gene expression by L1000 assay

Increased expression (47):
PDGFA, LGALS4, DHRS7, DSP, SRGN, S100A7, GPX2, TFF1, ERBB2, SLC16A7, ATP1B1, BSG, UCHL1, TKTL1, PFKL, AKR1C3, SPEN, IQGAP2, IGFBP6, BST2, ZIC1, TSPAN8, SDC4, FGB, CST3,
SPINK1, SNHG32, DDB2, CERS6, AFF1, FCGBP, MAP1B, SULT1C2, TJP2, 1060P11.3, XPO7, KLF9, LTBP3, TM4SF4, COCH, DMAC2L, DAPK1, TST, AGR2, ABCC3, ATP5MC2, KAT6B

Decreased expression (55):
- CYP4B1 (cytochrome P450 family 4 subfamily B member 1)
- MMP9 (matrix metallopeptidase 9)
- MFAP5 (microfibril associated protein 5)
- TACSTD2 (tumor associated calcium signal transducer 2)
- RGCC (regulator of cell cycle)
- TNNT1 (troponin T1, slow skeletal type)
- KLK11 (kallikrein related peptidase 11)
- PLCB1 (phospholipase C beta 1)
- LPAR6 (lysophosphatidic acid receptor 6)
- CHORDC1 (cysteine and histidine rich domain containing 1)
- EPYC (epiphycan)
- AHR (aryl hydrocarbon receptor)
- SPINT2 (serine peptidase inhibitor, Kunitz type 2)
- ST6GALNAC5 (ST6 N-acetylgalactosaminide alpha-2,6-sialyltransferase 5)
- MMP10 (matrix metallopeptidase 10)
- PSRC1 (proline and serine rich coiled-coil 1)
- SST (somatostatin)
- BCL6 (BCL6 transcription repressor)
- GAL (galanin and GMAP prepropeptide)
- RTN2 (reticulon 2)
- EGFL6 (EGF like domain multiple 6)
- DNAJB1 (DnaJ heat shock protein family (Hsp40) member B1)
- LMCD1 (LIM and cysteine rich domains 1)
- KIF20A (kinesin family member 20A)
- CAMP (cathelicidin antimicrobial peptide)
- EVI2A (ecotropic viral integration site 2A)
- EDNRB (endothelin receptor type B)
- SLC38A2 (solute carrier family 38 member 2)
- H1-2 (H1.2 linker histone, cluster member)
- CD24 (CD24 molecule)
- TMEM158 (transmembrane protein 158)
- SCD (stearoyl-CoA desaturase)
- NCK1 (NCK adaptor protein 1)
- KRT23 (keratin 23)
- CEACAM8 (CEA cell adhesion molecule 8)
- SPON1 (spondin 1)
- DNAJB6 (DnaJ heat shock protein family (Hsp40) member B6)
- HSPA1A (heat shock protein family A (Hsp70) member 1A)
- RPIA (ribose 5-phosphate isomerase A)
- ESRP1 (epithelial splicing regulatory protein 1)
- CILP (cartilage intermediate layer protein)
- H2BC8 (H2B clustered histone 8)
- SAMSN1 (SAM domain, SH3 domain and nuclear localization signals 1)
- CPE (carboxypeptidase E)
- P2RX5 (purinergic receptor P2X 5)
- AMD1 (adenosylmethionine decarboxylase 1)
- HSPH1 (heat shock protein family H (Hsp110) member 1)
- CLIC4 (CLIC family member 4)
- MAP7 (microtubule associated protein 7)
- IL1R1 (interleukin 1 receptor type 1)
- LMO2 (LIM domain only 2)
- DPYSL3 (dihydropyrimidinase like 3)
- H2AC8 (H2A clustered histone 8)
- EIF5 (eukaryotic translation initiation factor 5)
- NOLC1 (nucleolar and coiled-body phosphoprotein 1)
